Organism: Homo sapiens
Source: Enrichr library LINCS L1000 Chem Pert Consensus Sigs
Set type: genes differentially expressed after treatment with a drug or compound
Resource: https://maayanlab.cloud/sigcom-lincs/#/Download

Up-regulated or higher (243):
ABCB6, ACAT1, ACOT9, ADH1B, ADIRF, AEBP1, AKR1B1, AKR1C2, ALCAM, ALDH3A1, AMIGO2, ANK3, ANXA1, ANXA10, AP1S2, APOL3, AQP3, ASPN, ATF4, ATIC, ATXN10, AVEN, BFAR, BNC2, BST2,
C7, CADM1, CAPN2, CARM1, CAST, CBS, CBX6, CCL11, CCL5, CCNB1, CDC42SE1, CDK6, CHAC1, CHEK1, CHORDC1, COASY, COCH, COG7, COL10A1, COL16A1, COMP, CPNE1, CRELD2, CRK, CSDE1,
CXCL12, CXCL9, CYCS, CYP4B1, CYTIP, DCN, DDX3Y, DIPK1A, DNAAF5, DNAJB2, DPYSL3, ECM2, EGR1, EIF1AY, EIF2S3, EIF5B, EPB41L1, ERMP1, ESD, ESRP1, FABP4, FABP5, FAIM, FBXL12, FBXO11,
FKBP11, FLCN, GAS1, GLDC, GLS2, GNAS, GOLGA8A, GPI, GYG1, HEATR1, HMBOX1, HMGN3, HOMER1, HOXA5, HOXC10, HSPA2, HSPA8, HSPH1, IDO1, IL1B, INAVA, INHBA, INTS6, IRF4, ISLR,
ITGA8, ITGB7, ITM2A, ITM2C, IVD, KDM5D, KIAA0753, KIF14, KIF1C, KLF2, KLKB1, KRT16, KRT19, KRT7, L1TD1, LAMP1, LAMP3, LAP3, LARP1, LDB3, LMOD1, LPL, LPP, LTBP2, MAGEA3,
MAGEA6, MAN1C1, MIA, MICALL1, MPDZ, MPO, MRE11, MRPS31, MTF2, MUC16, MXRA7, MXRA8, MYH10, MYH11, NMRK2, NR2F6, NRN1, NUAK1, NVL, OAS2, OGDHL, OLFM1, PABPC4, PCDH9, PDE4DIP,
PEBP1, PHF11, PHLDA3, PIGP, PLAAT3, PLCB3, PLIN1, PLN, PLS3, POLG2, POLR2I, PPARG, PPFIBP1, PPIB, PPOX, PPP1R1A, PRELP, PRUNE2, PSCA, PTGER2, PTGIS, PTK2B, PTPRU, PURA, QPRT,
R3HDM2, RAC2, RAD54B, RADX, RBM26, RBM39, RBMS1, RDX, REXO2, RGS4, RHOBTB3, RNASEH1, RNF125, RPS27L, RPS4Y1, RUBCN, RUNX1, RUNX3, S100A2, S100A7, SAMHD1, SASH1, SEMA5A, SERPINF1, SFRP4,
SIM2, SLC27A2, SLC39A8, SLCO3A1, SLPI, SRPRA, STAT4, STEAP3, SULF1, SYNM, TARBP1, TBC1D2B, THAP11, THBS2, TICAM1, TIMM22, TNNC1, TP53BP1, TRAF5, TRIB2, TRIM22, TRIM29, TRIP6, TRPV2, TSLIG3A,
TSPYL5, TXNDC9, UBFD1, UBXN7, UCHL1, UPK1A, UPK3B, UQCRB, VWA8, WASF1, WDR26, WFDC1, ZBTB16, ZMAT3, ZNF532, ZNF589, ZNF652, ZWILCH

Down-regulated or lower (244):
IL6ST SLBP NDP VEGFA PTPRN2 CPE LOXL2 TPSAB1 SYNGR2 PITPNC1 SFRP1 GNE MMD VPS28 LGR4 TMSB15A SRGN ANGPTL4 CDC42EP4 LCN2 EXT1 HBB TIMP3 TBX3 GALNT6
PSMD3 CST3 TMEM59 MANSC1 TPSB2 CLU TXNIP STC2 ARFIP1 MYOF RSU1 HMGCS1 PGGHG SNRK PCNA FBXO3 F2RL1 IGHMBP2 SERPINA3 EFEMP1 LPAR1 GALC GPX1 LYZ CPQ
LGALS2 ZNF395 SOX9 F2R RYBP SCGB1D2 RASGRP1 KRT15 BSG HMG20B TBC1D12 PFKFB3 COL15A1 YPEL5 IGFBP2 CPB1 MNDA PRKAR2B NOVA1 MPC2 DPP4 CDS1 MSMO1 VNN1 SI
TGIF1 TBC1D9 RGS2 INTS12 CEACAM6 TSPAN5 ARHGDIB SMPDL3A CANT1 ATP1B1 PLPP3 ADAM9 LMO2 DHRS9 GNG12 PLOD2 FXYD3 HMGB2 YES1 TRAPPC3 ITGA6 SRPK2 LPIN2 MT1E DAB2
NAMPT CHI3L1 CD58 MPZL2 LACTB2 PTPRG SPINK5 TRIB3 TOM1L1 EPHA3 NPY SELENBP1 CNPY3 CXCL8 TMC5 SCML1 SELENOP PPBP TYMS CEACAM7 TRIO MTCL1 ATP6V1D FSTL1 CKS1B
CDKN2C PTGS1 TFF3 WFDC2 APPL2 IDI1 DCTN3 TNFRSF12A CA12 CD164 RGS10 CITED2 GEM BMP2 GK CYP51A1 TFF1 MMP9 TXNL4B ACAT2 TMEM176B CYBRD1 GLRX ABL1 STC1
MAF RCAN1 SGMS1 CLCN3 CTSL TMEM158 CCNG2 NDRG1 MAX CDH17 ENPP2 SMARCA1 PGF IFNGR1 MT1H ROBO1 SPINT2 RBBP8 SHB GRB7 JUND LTF HHEX NFIL3 ALDH1A2
SLC26A3 OXSR1 LGR5 HLA-DMA MRFAP1L1 SDC2 SCARB2 DHCR24 COXFA4L2 RACGAP1 SLC39A6 PF4 NPL PIGR BASP1 HSPA1A WLS VAPA UGT2A3 CALR PRSS8 PRSS3 EDN3 GPX3 IMPA2
DCK SLC4A4 MYBL1 LTBP1 STK17A UCP2 ARHGEF40 MT1HL1 GOLM1 IL1R2 MT1G PI3 SUB1 CNN3 PTP4A1 TCN1 CPD NMT2 ASRGL1 CCL20 ANPEP SERPINA1 ARHGAP29 SERPINB6 OLFM4
TSPAN12 PTX3 CXCL1 SLC75A1 EFHD2 TMEM123 PDZK1IP1 TSPAN13 IL13RA2 HERPUD1 NUSAP1 BTG1 CREB1 GDF15 TES CAMK2N1 CBX1 ATP6V0D1 NT5E

Gene list: 6-Aminochrysene
